MCF7 TACEDINALINE 10NM 24H
Homo sapiens, Enrichr library Sciplex Drug Perturbation Signatures 2025

Set type: genes differentially expressed after treatment with a drug or compound
Resource: https://jaspar.elixir.no/

Up-regulated or higher (499):
HRNR, STC1, TM7SF2, RAB10, MYL6, IFI6, ZBTB4, RPL10A, RAI1, CD24, CAB39, NR2F2, TMEM44, RANBP10, RNF213, PRR14L, MAP4, CCND1, RPL18, PCYT1A, PSMD4, RPL39, HMCN1, UCK2, CD151,
CTDSPL2, ARSG, ACAD10, LAMP2, SPDEF, CDK13, KRT19, PLIN3, GLDN, NCOR2, UTRN, CPEB2, MDM2, UBE2R2, TADA3, ARIH1, PTP4A1, RPS2, ACSS3, CLDN4, RCL1, NAA35, KMT5B, WWC3, P3H4,
ZMYND8, EGLN3, PSEN1, LARP1, CXXC5, RPL37, RACK1, GPBP1, PTPRF, ENSA, RPS15A, ZFHX3, IGFBP5, ZBTB20, RPS3A, C2CD5, STAU1, DNAJB6, MRPL41, EMP2, ACER2, RPS11, RPL30, DCP2, SERINC5,
CD2AP, PTPRA, NPEPPS, TPM4, BMPR2, ANKAR, CERCAM, AREG, FAM217B, NEDD9, EEF2, NUFIP1, GART, HIF1A, RPL7, MYH9, VGLL4, PRNP, NLN, RBM14-RBM4, HSPB1, SLC38A10, UGDH, PPT1, TMEM141,
HIP1, NFE2L1, ABL2, SUN1, ENPP1, ST8SIA4, MTDH, ELAPOR1, ERBB3, TACC2, NOS1AP, ATRNL1, SHQ1, GOLGA8B, PPFIA1, IFITM3, NECAB1, VCL, SMARCC1, MAN1A2, ABCA12, ZKSCAN1, SEMA3C, AATF, SRRM2,
MROH1, KDELR1, DEGS2, LONRF2, POTEF, CHKA, SULT2B1, ERC1, ATRX, ZMYM2, MACC1, LMNA, HIVEP3, EIF2AK3, ARHGEF3, MREG, UIMC1, LCMT1, RPL13A, BAZ1B, RCOR1, CDC27, NRP1, SLC39A6, SMURF2,
JUP, TTC3, RPS6KB1, AURKB, MIDEAS, CRABP2, NBPF15, CTSD, CADM1, RRM2B, ARHGAP26, RBM33, PNKP, SLC39A1, RPS29, LUC7L3, TXNIP, TUFT1, PSMB5, NCOA4, B4GALT1, ATXN7, GDI2, KLF6, KRTAP11-1,
COL4A5, BPTF, KRI1, MLLT6, BARD1, SUZ12, LMF1, AGR2, BASP1, BMPR1A, ATP6V0B, SYAP1, TSPAN12, XBP1, MLPH, ITPK1, PDLIM5, RPL37A, UBA52, GOLPH3, H1-10, MAGED2, AGPAT3, SLC25A29, CHURC1,
TRIM37, LGALS3, DSCAM, GPATCH2, CASZ1, KPNB1, PER2, HM13, SGCG, TAPBP, DSPP, SYMPK, ZFP64, SCAMP1, USP22, SYTL2, FBXO28, NFATC2, GABPB2, COXFA4, FXYD3, NR3C1, CTNNA1, RPS20, ZZEF1,
MED12, COX7A2, PRLR, REV3L, KIDINS220, EEIG1, LOC102724023, MYOF, RPL29, PRMT3, CDPF1, GINM1, SCAF11, RPS18, STRN3, HDAC1, MED13, PLEKHA6, CES2, PPM1D, SLC19A2, MPHOSPH10, GNGT1, RPL7L1, SLC7A2,
LY6E, RPS17, ITPRID2, PSMD1, PRKRA, MUC5B, SPOPL, GOLM2, LMBR1, SHTN1, BCL7C, SERPINA3, HLA-E, RPS21, CLSTN1, SPTSSB, PAWR, PCED1B, RPS15, NR4A1, MARVELD2, ZMYM4, ACTG1, LASP1, MTPN,
ST7L, URI1, XIAP, VMP1, FAM174B, PPP3CB, RPL8, SYNGR2, IMMP2L, RBM6, RPL28, RASSF3, RPS3, FERMT2, RALY, XPO1, ERC2, KDM5A, RPSA, POGZ, RPS27, RPL19, RNASE12, MRPL13, PIK3CB,
RPS8, GSE1, MGST1, SERF2, TIMP3, YME1L1, USP8, BAG3, MACROD1, BBOF1, FOXP1, TTC28, RPL34, TMEM167A, TMED10, RHPN2, FNDC3B, KLHDC3, SIDT1, KDM4C, CDKAL1, N4BP2L2, AGPAT5, ZSWIM5, SCAP,
NUP160, PPP1CB, ABCC5, SPTAN1, ARMC9, IER3, GSN, FTH1, ENOSF1, CAP1, ADCY6, PALS1, RPL12, AP2B1, SEZ6L2, YWHAZ, RPS14, FN1, SCD, MBNL1, SUSD6, UPF2, GPS1, NEBL, PDCD4,
SLC25A24, GPRC5A, FOXN3, LGALS3BP, CRYBG1, ANKRD28, FUS, RPL15, ARSD, CHD4, ALCAM, DDX27, DYNLL2, RPL3, LRP1B, FUT8, BZW2, DDX5, ITGB5, PRAG1, EEIG2, GATA3, RAB11FIP1, GDE1, PARD6B,
LRRFIP1, SMG6, SPPL3, RPL18A, RPL31, PFN1, TMSB4X, REEP5, CRK, ZNF185, RANBP17, CPNE3, ETF1, ATG7, CCNY, MYO1E, TNRC18, HIVEP1, TOB1, MTUS1, CCDC170, MLEC, HID1, BCAS1, PKN2,
COX6B1, NEK7, CSE1L, SLC35F5, SPINT2, TMBIM6, ZNF638, HSP90B1, CDV3, HNRNPC, EYA3, SGMS1, PRICKLE2, COX6C, EZR, SHANK2, PHF21A, RAB8B, DENND1A, NOP58, TAOK1, ATOSA, ACTN4, SCUBE2, TSC22D2,
ABLIM1, VPS36, PHF20, RPS9, TMC4, RPS12, FBXO34, BRCC3, TRPS1, PPP4C, RPLP1, TFF1, NAPEPLD, N4BP3, NOD1, YY1AP1, SLC43A2, NCAM2, RPL11, AP1S3, MICU1, ICA1, SYDE2, CCSER1, SMIM14,
DDX6, ARPP19, NRIP1, CYRIB, NBEAL2, RGS6, STAG2, SLC27A4, ERRFI1, BCAS3, OGDH, RAB31, GNPDA1, MAP3K13, SKIL, MALRD1, LAMA5, FMN1, NR4A2, MAP3K8, ADNP, PDE8A, KCNK1, TAF1, ARB2A,
CLIC4, TMSB10, LDLR, ARID4B, THSD4, APOD, PUM2, GOLGB1, CTSB, PIGL, PREX1, KDM5B, DSTN, CD47, CD164, RPS19, ELP2, TIMP1, FOS, CHCHD2, ATP2A2, RMND5B, SCFD1, FOXK2

Down-regulated or lower (497):
AARS1, ABAT, ABCC3, ABHD12, ACACA, ACYP2, ADAMTS19, ADCY1, ADIPOR2, ADRM1, AFG2A, AGO2, ANKIB1, ANKLE2, ANKRD17, ANKS1A, ANO10, ANO6, AP2M1, APBB2, APPBP2, ARFGEF1, ARHGAP24, ARID1B, ASAP1,
ASCC3, ASPM, ASTN2, ATAD2, ATF5, ATP11C, ATP8A2, ATP9A, ATRN, ATXN2, ATXN7L1, AVL9, BCAS2, BCL2, BIRC6, BMP7, BRCA1, BRCA2, BRD4, BRIP1, BSG, BTBD7, BUB1, CA12, CALCR,
CAMKMT, CAMTA1, CANX, CAPZB, CARMIL1, CARNMT1, CBX3, CC2D1A, CCNK, CDH18, CDK17, CDYL, CDYL2, CELF1, CENPB, CENPF, CENPP, CEP128, CEP350, CEP83, CFAP44, CHCHD3, CHD9, CKAP4, CKAP5,
CLASP1, CLDN7, CLINT1, CLSTN2, CLTC, CMTM6, CNKSR3, CNOT2, CNOT4, COBLL1, CORO1B, COX6A1, COX8A, CPA6, CPSF3, CRADD, CREBBP, CSTPP1, CTNND2, CUX1, CYB561, DAXX, DCPH1, DDAH1, DENR,
DGKE, DHDDS, DIAPH1, DIP2B, DLG5, DNAJC1, DPEP2, DPP8, DSG2, DST, DYNC1LI2, E2F3, EDRF1, EFCAB14, EHBP1, EIF3G, EIF4G3, ELOF1, EMSY, ENO1, EPB41, EPB41L5, EPS15L1, EPS8, ERBB4,
ESR1, EXOC2, EXOC6B, EXOSC1, FAM13B, FAM222B, FARSB, FBXL17, FDPS, FGF12, FOXK1, FOXO3, FRMD5, FRYL, G2E3, GAN, GCN1, GFRA1, GNA12, GNAQ, GOLGA2, GPATCH8, GPC6, GPHN, GPR39,
GRB2, GREB1L, GRHL2, GTF2I, GTF2IRD1, H3-3B, H4C3, HACD2, HDLBP, HECW2, HERC4, HIPK1, HMGN1, HNRNPUL1, HOMER2, HS3ST3A1, HS6ST3, HSP90AA1, HSPA5, HSPH1, HUWE1, IGF1R, IGFBP4, IMMT, INPP4B,
INSR, INTS2, INTS8, IPO9, IQANK1, ISG15, ITCH, ITFG1, ITPR2, JADE2, KANSL1L, KATNBL1, KCNK6, KDM2A, KDM3B, KIAA1671, KIF13A, KIF1B, KIF21A, KIF4A, KMT2A, KMT2C, KPNA1, KRT18, KRT8,
LARGE1, LCORL, LDLRAD3, LDLRAD4, LGALS12, LGR4, LIMS1, LIN54, LONP2, LRIF1, LTBP1, MACROD2, MAN2B1, MAP1B, MAP4K3, MAP7, MAPK6, MAPKAP1, MARCHF5, MARCHF6, MARK3, MBD4, MDN1, MECOM, MED12L,
MED27, MEIS1, METTL2A, MKI67, MLLT3, MMS22L, MON1B, MON2, MRC2, MSH3, MTHFD1, MYBBP1A, MYCBP2, MYO5A, MYO5C, MYO6, NAA25, NAALADL2, NCOA1, NCOA2, NCOA3, NCOR1, NCS1, NFAT5, NFATC2IP,
NHS, NHSL1, NIPBL, NKTR, NMRAL1, NPAS3, NPM1, NR6A1, NRCAM, NRDC, NRG3, NT5C3A, NUCKS1, NUDC, NUMB, NUP153, NUP210, NVL, OLA1, OS9, OSBPL2, PACS1, PAN3, PANK3, PARN,
PBRM1, PBX1, PBX3, PCBP3, PCLO, PCMT1, PDE7A, PFDN4, PHAX, PHF14, PHIP, PHTF1, PIAS1, PIAS2, PIEZO1, PITPNC1, PKP4, PLEKHA5, PLK2, PMEPA1, PPDPF, PPIB, PPM1E, PPM1G, PPP1CA,
PPP1R12A, PPP6R3, PRC1, PRDX2, PRELID1, PRKAR1B, PRKAR2A, PRKCA, PRKCE, PRKDC, PRKG1, PRMT2, PRRC2B, PSMD6, PSME4, PSMF1, PSPH, PTDSS1, PTK2, PTPN1, PTPRG, PTPRJ, PTPRK, PTRH2, PUM1,
PUS7, QKI, R3HDM2, RABGAP1L, RABL6, RAD21, RAD23A, RAPGEF1, RASAL2, RBM39, RBM47, RBM8A, RC3H2, REPS1, RFWD3, RGS17, RGS3, RHBDD2, RHOA, RIOK3, RMND1, RNF115, RNF216, RNFT1, RNGTT,
RPRD2, RSF1, RTN4RL1, RUFY2, SAFB, SCFD2, SDK1, SEL1L, SELENOS, SENP6, SEPTIN7, SET, SETD2, SETX, SF1, SFXN2, SGO1, SH3RF1, SHISA9, SIN3A, SIPA1L1, SKA2, SKIC3, SLC12A2, SLC1A5,
SLC23A1, SLC38A1, SLF2, SMAD3, SMARCA4, SMC4, SMYD3, SNRNP40, SNRPD2, SNX2, SORT1, SOS1, SPATA13, SPECC1, SPIDR, SPIRE1, SRBD1, SRGAP1, SRPK2, SRRM1, SSR2, SSR4, STAT1, STAT5B, STK38,
STK39, STRBP, SUCLG1, SULF2, SUMO2, SUPT5H, SYNJ2BP, SYT1, TAF2, TAF3, TAMM41, TANC2, TAOK3, TASOR2, TBC1D5, TBC1D9, TCF12, TCF7L2, TENM3, TET3, TEX10, TEX2, TFF3, THADA, THOC2,
THOC7, TIMELESS, TMCC1, TMEM164, TMEM64, TMEM65, TMOD3, TMPO, TMTC2, TOP2A, TOP2B, TPD52L1, TPM3, TRAPPC8, TRAPPC9, TRIM27, TRIO, TRIP12, TRRAP, TSC22D1, TTF2, TUBA1B, TUBB4B, TUBD1, UBC,
UBE2G1, UBL4A, UBN2, UBR3, UBTD2, UBTF, UGGT1, USP14, USP25, USP32, UVRAG, VAPB, VPS11, VPS13B, VPS53, VPS54, VTI1A, WARS1, WDFY3, WWOX, XPC, XPO4, XPO5, XPOT, XYLT1,
ZDHHC14, ZDHHC20, ZER1, ZFAND6, ZHX3, ZMIZ1, ZMYND11, ZNF148, ZNF251, ZNF292, ZNF33B, ZNF592, ZNF609, ZNF652, ZNF782, ZNF785, ZNF791, ZNF804B, ZNF83, ZNRF1, ZNRF3, ZSWIM6
